Gene list: BRD-K67808578_1391-0741_A375_6.0_h_10.0_um
Species: Homo sapiens
Database: Harmonizome dataset LINCS L1000 CMAP Signatures of Differentially Expressed Genes for Small Molecules
Set type: small molecule perturbation
Association: gene-small molecule associations by differential expression of gene following small molecule perturbation
Measurement: gene expression by L1000 assay

Increased expression (52):
- CARS1 (cysteinyl-tRNA synthetase 1)
- XIST (X inactive specific transcript)
- HMOX1 (heme oxygenase 1)
- MMP7 (matrix metallopeptidase 7)
- STK26 (serine/threonine kinase 26)
- DUSP6 (dual specificity phosphatase 6)
- CDKN1A (cyclin dependent kinase inhibitor 1A)
- TIMM17B (translocase of inner mitochondrial membrane 17B)
- PSPH (phosphoserine phosphatase)
- GARS1 (glycyl-tRNA synthetase 1)
- SLC1A4 (solute carrier family 1 member 4)
- NTS (neurotensin)
- GDF15 (growth differentiation factor 15)
- SLCO4A1 (solute carrier organic anion transporter family member 4A1)
- PCK2 (phosphoenolpyruvate carboxykinase 2, mitochondrial)
- CBS (cystathionine beta-synthase)
- RRP8 (ribosomal RNA processing 8)
- PYCR1 (pyrroline-5-carboxylate reductase 1)
- EEF1A2 (eukaryotic translation elongation factor 1 alpha 2)
- SLC3A2 (solute carrier family 3 member 2)
- ASNS (asparagine synthetase (glutamine-hydrolyzing))
- CCNA1 (cyclin A1)
- NUPR1 (nuclear protein 1, transcriptional regulator)
- ARHGEF2 (Rho/Rac guanine nucleotide exchange factor 2)
- ALDH5A1 (aldehyde dehydrogenase 5 family member A1)
- EPRS1 (glutamyl-prolyl-tRNA synthetase 1)
- AARS1 (alanyl-tRNA synthetase 1)
- SMOX (spermine oxidase)
- TIPARP (TCDD inducible poly(ADP-ribose) polymerase)
- AMIGO2 (adhesion molecule with Ig like domain 2)
- TST (thiosulfate sulfurtransferase)
- KRT8 (keratin 8)
- ABCC3 (ATP binding cassette subfamily C member 3)
- VEGFA (vascular endothelial growth factor A)
- ATF4 (activating transcription factor 4)
- IRAG2 (inositol 1,4,5-triphosphate receptor associated 2)
- GADD45B (growth arrest and DNA damage inducible beta)
- LRRFIP1 (LRR binding FLII interacting protein 1)
- PROM1 (prominin 1)
- PMAIP1 (phorbol-12-myristate-13-acetate-induced protein 1)
- TRIB3 (tribbles pseudokinase 3)
- CEBPB (CCAAT enhancer binding protein beta)
- DDIT4 (DNA damage inducible transcript 4)
- CA2 (carbonic anhydrase 2)
- TXNRD1 (thioredoxin reductase 1)
- PSAT1 (phosphoserine aminotransferase 1)
- TFPI (tissue factor pathway inhibitor)
- MT1X (metallothionein 1X)
- SLC7A11 (solute carrier family 7 member 11)
- CST1 (cystatin SN)
- SLC38A1 (solute carrier family 38 member 1)
- HOXC6 (homeobox C6)

Decreased expression (40):
1060P11.3 ALDH1A3 CDC42 CSGALNACT1 CXADR DDX3Y DNAJB1 EPHA3 FOLR1 HSPA1A IFIT1 KCTD12 KDM5D KRT13 KRT4 KRT6A LY6D MTSS1 NR1D2 NRIP1 PARP2 PBX3 PIK3R1 PPL PPP2R5E
PTGES QDPR RAB11FIP1 RGS4 RHOB RPS4Y1 S100A2 S100A7 SLC25A13 SORBS2 SPEN SPRR3 TACSTD2 TMEM45A TNFSF10
